Organism: Homo sapiens
Source: Harmonizome dataset CM4AI KOLF21J CRISPRi Gene Perturbation Atlas
Set type: gene perturbation
Association: gene-gene perturbation associations by differential expression of gene A following perturbation of gene B
Measurement: gene expression by RNA-seq

Increased expression (235):
LRRC53, CCDC92, BTBD19, SP6, AKR1D1, STAP1, GPR12, HK3, KHDC3L, EBF2, RGPD3, KCNK2, AKAP14, RHCG, LOC122526780, ITK, SULT1C3, PHF24, PLEK2, CEP57L1, FSHR, SCTR, IRX1, GPR35, RAB7B,
B3GALT2, HEPN1, IL33, TNFAIP3, DUSP8, HSD3B7, ZNF727, KCNJ4, GJB3, PDZD9, SSTR1, LKAAEAR1, SLC28A2, OR51L1, PASD1, PRG2, TWIST1, JAM2, GPD1, ICAM4, PCDHGA12, ERAP2, KIAA1755, KY, NAA11,
TMEM121, TRIM42, CD69, CD68, HGD, PACSIN2, SCRT1, ULBP1, CATSPER3, KIZ, C1QL2, PARVG, GATA2, CFAP99, DYNLRB2, PRKCZ, NHLRC4, SLC45A2, TAS1R2, STARD6, GDF6, OR13H1, C6, C7orf57, SLC22A8,
GJD2, ZAN, NKX2-4, PCDHA3, GNLY, SPINK1, SPINK6, PROZ, TAF9B, PGAM4, THAP6, GLUD2, TNNI1, DUXA, MS4A4E, FAM167B, DNMT3L, LY6H, FER1L6, CFHR3, OR51M1, ABCC4, AGTR1, DOK7, CARD14,
FIMP1, ZSCAN18, SIAH3, TTC16, C20orf144, FAM135B, KLK6, MUC7, CFAP276, ILDR2, PRPH, DEFB131B, COL17A1, CAMK2A, OR1M1, H2BC3, TMEM207, CHM, TAF7L, ALDH3B1, SHISA8, CCL15, KHDC1L, LY96, FAM240C,
IGIP, GPR150, KCNA5, THSD8, C10orf105, CNGB1, SLC17A3, EVI2A, TCAP, ANKRD42-DT, FGR, ANKRD55, GNG5B, SIGLEC11, B4GALNT2, NR5A1, PRH2, SLC6A20, CD28, TEKTL1, MKRN3, TGM6, NUTM2B, TECRL, ASDURF,
ACKR1, PRR15L, PTGDR, ACSM5, PRSS55, H2BC1, PCDHGA11, FITM1, TTC36, KCNH3, SNTN, LAMP3, AQP1, OR11G2, GH1, FUT3, ALG9, TAF4, CT55, POF1B, KCNA6, CST7, PRAP1, CRYBB2, ANKRD61,
PLAAT4, SHOX2, FEZF2, CCDC152, PYHIN1, ZMYND15, LRRC46, SNX32, MRPL55, ACKR3, USP10, ZNF148, WDR75, GBX1, TAGLN3, UBTF, DMC1, STAT5A, TENT5C, CIMAP1D, SNAI2, ADAM21, PLA2G4A, B4GALNT3, DLG2,
NKX3-1, ADCY2, PTCH2, YWHAG, CCAR2, CD164L2, PTPRO, CFAP97, S100G, HMBS, CCDC73, SBF2, NKX1-2, CCDC171, KIF14, NODAL, NCOA3, ZNF280C, SNX6, RGS5, RAB30, MTG1, SLU7, PPARGC1B, MTBP,
CEP76, STK39, SNX24, ITPR3, ITPR2, MAPRE2, STK40, CDCA8, HERPUD1, SIDT2

Decreased expression (84):
- VAMP5 (vesicle associated membrane protein 5)
- LRRC26 (leucine rich repeat containing 26)
- TMPRSS7 (transmembrane serine protease 7)
- OXTR (oxytocin receptor)
- GLS2 (glutaminase 2)
- VTCN1 (V-set domain containing T cell activation inhibitor 1)
- FETUB (fetuin B)
- AIDA (axin interactor, dorsalization associated)
- UPB1 (beta-ureidopropionase 1)
- SLC25A3 (solute carrier family 25 member 3)
- GFRA3 (GDNF family receptor alpha 3)
- NCCRP1 (NCCRP1, F-box associated domain containing)
- ITPKA (inositol-trisphosphate 3-kinase A)
- GRAPL (GRB2 related adaptor protein like)
- CLCNKA (chloride voltage-gated channel Ka)
- ZNF391 (zinc finger protein 391)
- NRROS (negative regulator of reactive oxygen species)
- FMC1 (formation of mitochondrial complex V assembly factor 1)
- EMCN (endomucin)
- TTLL2 (tubulin tyrosine ligase like 2)
- PCTP (phosphatidylcholine transfer protein)
- RAN (RAN, member RAS oncogene family)
- EIF4E1B (eukaryotic translation initiation factor 4E family member 1B)
- BHLHA15 (basic helix-loop-helix family member a15)
- TAP1 (transporter 1, ATP binding cassette subfamily B member)
- STMN1 (stathmin 1)
- NYX (nyctalopin)
- KCNE4 (potassium voltage-gated channel subfamily E regulatory subunit 4)
- COG8 (component of oligomeric golgi complex 8)
- P2RX1 (purinergic receptor P2X 1)
- ARHGEF38 (Rho guanine nucleotide exchange factor 38)
- RUNX3 (RUNX family transcription factor 3)
- EIF4A1 (eukaryotic translation initiation factor 4A1)
- ZNF572 (zinc finger protein 572)
- RSPH14 (radial spoke head 14 homolog)
- TNNI3K (TNNI3 interacting kinase)
- ADORA1 (adenosine A1 receptor)
- TMEM61 (transmembrane protein 61)
- SERPINF2 (serpin family F member 2)
- ARSL (arylsulfatase L)
- NMRAL1 (NmrA like redox sensor 1)
- ERMAP (erythroblast membrane associated protein (Scianna blood group))
- ZNF12 (zinc finger protein 12)
- GABARAP (GABA type A receptor-associated protein)
- SIVA1 (SIVA1 apoptosis inducing factor)
- PAK3 (p21 (RAC1) activated kinase 3)
- ZFAT (zinc finger and AT-hook domain containing)
- KRTDAP (keratinocyte differentiation associated protein)
- PTGR3 (prostaglandin reductase 3)
- PHF19 (PHD finger protein 19)
- UBALD2 (UBA like domain containing 2)
- TMEM230 (transmembrane protein 230)
- PANX2 (pannexin 2)
- CD59 (CD59 molecule (CD59 blood group))
- TCL1B (TCL1 family AKT coactivator B)
- SORT1 (sortilin 1)
- RPS13 (ribosomal protein S13)
- ING2 (inhibitor of growth family member 2)
- FBXO38 (F-box protein 38)
- BCDIN3D (BCDIN3 domain containing RNA methyltransferase)
- COMMD2 (COMM domain containing 2)
- IFI27 (interferon alpha inducible protein 27)
- NICN1 (nicolin 1, tubulin polyglutamylase complex subunit)
- NPY5R (neuropeptide Y receptor Y5)
- ZNF205 (zinc finger protein 205)
- MAPK8IP1 (mitogen-activated protein kinase 8 interacting protein 1)
- WDR46 (WD repeat domain 46)
- R3HDM2 (R3H domain containing 2)
- ITGA2 (integrin subunit alpha 2)
- ODAD1 (outer dynein arm docking complex subunit 1)
- WDR88 (WD repeat domain 88)
- SLC47A2 (solute carrier family 47 member 2)
- LSR (lipolysis stimulated lipoprotein receptor)
- MPDU1 (mannose-P-dolichol utilization defect 1)
- EIF2B2 (eukaryotic translation initiation factor 2B subunit beta)
- TMEM134 (transmembrane protein 134)
- MPG (N-methylpurine DNA glycosylase)
- SMCO4 (single-pass membrane protein with coiled-coil domains 4)
- UBE2R2 (ubiquitin conjugating enzyme E2 R2)
- RACK1 (receptor for activated C kinase 1)
- IFT56 (intraflagellar transport 56)
- GNA13 (G protein subunit alpha 13)
- VIRMA (vir like m6A methyltransferase associated)
- MYL12B (myosin light chain 12B)

Gene set: DNAJC1
DnaJ (Hsp40) homolog, subfamily C, member 1.  (NCBI Entrez Gene Database, 64215)
